Organism: Homo sapiens
Source: CM4AI KOLF21J CRISPRi Gene Perturbation Atlas, Harmonizome

Up-regulated genes (248):
ADAMTS6, ADGRA1, AEBP2, AKR1C2, ALDH8A1, ALOXE3, AMBP, ANXA2R, APOA1, AQP1, AQP6, ARHGAP39, ARHGEF11, ASIC2, ATP6V0D2, ATXN1, BAHCC1, BTBD3, BTNL9, C18orf63, C1orf105, C20orf204, C21orf140, CASQ1, CATSPER3,
CCDC198, CCDC88C, CCL27, CCR3, CD22, CD28, CD70, CDC14B, CELA3A, CFAP100, CFAP141, CHRNA4, CLRN2, CNBD1, CNTLN, COL10A1, COL15A1, COL4A4, COMP, COPS5, COX8A, CPE, CRYBA1, CSAG3, CSTA,
CTAGE4, CX3CL1, CXCR4, DDX43, DDX53, DEFB134, DENND4A, DES, DLX3, DMBT1, DMP1, DNAI7, DNAJC22, EIF2B1, EOMES, ERAS, ERCC4, ERV3-1, ETNPPL, F5, FAM110C, FAM209B, FAM240C, FAM53C, FATE1,
FBXO40, FGF6, FGFBP1, GCM1, GJD3, GLT1D1, GMFG, GOLGA6D, GOLGA8K, GOLGA8M, GOLGA8R, GPAT2, GPR149, GPR55, GPR75, GPR85, GREM1, GRK6, GSDMC, H1-0, H2BC1, H2BK1, HMX3, HS3ST3B1, HSPB6,
HTR3C, HTR7, HYKK, IFIT1B, IGF2, IL10RB, IL16, IL17B, IL17RE, IMMP2L, IRX3, ITGAL, JAZF1, KCNA7, KCNU1, KHDC3L, KIF25, KLK6, LBX2, LIPF, LOC124902436, LOC124903317, LRRC46, LY6S, MAP3K19,
MAPT, MBOAT4, MEIOSIN, MGAT4D, MGP, MLEC, MLH3, MMS19, MORC4, MTA3, MUC13, MUC15, MUCL3, MUSTN1, MYO16, NAB2, NCKAP1L, NFATC2, NFIA, NOTUM, NPFF, NPIPA3, NPPA, NR1I3, NRBF2,
NRGN, NSA2, NUP210, OR2A1, OR2A5, OR51I2, OR9H1, OSBPL3, OVOL3, P3H4, PADI3, PCCA, PCDH9, PCDHAC1, PCDHAC2, PGAM5, PI16, PLA2G4E, PLET1, PLP2, PMP2, PPP1R3G, PPTC7, PRAF2, PRB4,
PRR4, PSME2, PTGDS, RAB40AL, RAD21L1, RBFOX2, RFPL3, RGPD4, RGS4, RHOBTB3, RIN1, RIPPLY2, RLBP1, RNASE1, RNF34, RSPH10B2, RSPO3, SAFB, SERPIND1, SERPINE1, SHCBP1L, SHISA8, SLC22A25, SLC2A2, SLC30A8,
SLC36A2, SLC6A7, SMARCB1, SMYD1, SOX18, SPIN2B, SPMAP1, SPON1, SPRR2F, SRPK3, SRPRB, STRAP, SYK, SYNPO2, TBX15, TEKT5, TF, TGM2, TLR1, TMCO5A, TMEM132B, TMEM132C, TMEM213, TMEM52B, TMPRSS11F,
TMPRSS12, TNFRSF18, TNR, TNRC6B, TPPP, TPPP2, TRIM17, TRIM22, TRIM44, TRPC7, TRPV5, TWIST1, UACA, VSIR, VTCN1, VWA5B2, ZBTB48, ZC4H2, ZFYVE1, ZMAT3, ZNF177, ZNF843, ZNHIT2

Silenced gene: FAM131B
